Organism: Homo sapiens
Source: Enrichr library Disease Perturbations from GEO
Set type: genes differentially expressed in disease samples or models against controls
Resource: http://www.ncbi.nlm.nih.gov/geo/

Up-regulated or higher (262):
A2M, ABCA8, ACKR3, ACTG2, ACVR2A, ADAM12, ADAMTS1, ADAMTS3, ADRA2A, AGTR1, ALDH1A1, ALDH1B1, AMIGO2, ANG, ARFGAP1, ASPA, ASTN2, ATP1B1, AUTS2, BCHE, BGN, BHLHE40, BHLHE41, BNC2, BRCA1,
BRIX1, C1orf54, C1QTNF3, C6orf62, CA12, CCL11, CCL7, CCN4, CCNA2, CDC50B, CDH11, CDH18, CDK1, CDKN1B, CDKN2C, CDKN3, CENPU, CEP15, CFB, CFI, CHRDL1, CLK1, CLU, CNN1, CNTNAP1,
COL11A1, COL14A1, COL15A1, COL16A1, COL1A1, COL4A1, COL5A1, COL5A2, COL5A3, COPZ2, CPE, CRABP2, CRISPLD2, CSGALNACT1, CSRP2, CSTA, CXCL12, CXCL14, CXCL2, CXCL5, CXCL6, DACT1, DCP2, DDX39A, DDX3Y,
DEPTOR, DHFR, DIRAS3, DOK5, DPT, DTL, ECHDC3, EDNRB, EEF1AKMT3, EFEMP1, EGFL6, EIF1AY, ELOVL4, ENAH, EPYC, EYA2, FABP5, FAP, FBN2, FEN1, FKBP11, FKBP14, FOXF1, GAP43, GATA6,
GEM, GFPT2, GGCT, GINS1, GLYR1, GMNN, GOLM1, GPM6B, GPX7, GSTT1, GUCY1A1, GUCY1B1, HAPLN1, HAUS7, HERC2P9, HILPDA, HS3ST3A1, ID3, ID4, IGF1, IGFBP5, IL11RA, IL7R, INPP5F, ITGBL1,
JADE1, JPT1, KCNE4, KCNJ8, KCTD12, KDELR3, KDM5D, KIF26B, KRI1, LDLRAD4, LGR4, LIMCH1, LINC00312, LINC00667, LMCD1, LRRC15, LRRC17, LXN, MAB21L1, MAD2L1, MAGED4B, MAGEL2, MAN2A1, MARCHF3, MARCKSL1,
MCUB, MEST, MFAP2, MFAP4, MFAP5, MGP, MMP27, MMP3, MN1, MTARC1, MXRA5, MYH10, NDC80, NDN, NFIB, NLGN4Y, NOX4, NPIPB5, NREP, NT5DC2, NUAK1, NUSAP1, OGN, OLFML2B, OLFML3,
P3H1, P3H4, PBK, PCLAF, PCSK1, PDGFD, PDGFRL, PIEZO2, PIM1, PIR, PITX2, PKD1L1-AS1, PKD1P1, PKIA, PLA2G4A, PLN, PLPP1, PMEPA1, PNMA8A, POGLUT2, POSTN, PPIC, PRC1, PRL, PRPS1,
PTGFR, PXDN, PYCR1, RAB15, RARRES2, RASGRP1, RFC4, RNF121, ROR2, RPS4Y1, RRM2, SAA2, SCG5, SCN1B, SEPTIN6, SERPINF1, SETBP1, SFXN1, SGCG, SHCBP1, SLC12A8, SLC19A2, SLC38A4, SLC39A14, SLC39A8,
SLC46A3, SMC4, SMCO4, SMPDL3A, SNHG17, SOBP, SPARC, SPHK1, SPON1, SST, SYBU, SYNDIG1, TDO2, TENM3, TENM4, TENT5A, TFPI2, THUMPD2, TMED3, TMEM100, TMEM176B, TNC, TNFAIP6, TOP2A, TPM1,
TRAF5, TRPS1, TUBB2B, UBE2C, VCAM1, VLDLR, WNT2, XBP1, XYLT1, ZFPM2, ZP3, ZWINT

Down-regulated or lower (338):
NPTX2, SAV1, CYB5R1, CDC14B, DAB2, ARSJ, CD14, ICE2, AMPD3, MOK, RAB8B, CASP1, ACYP2, JUN, HK2, TIPARP, PYGL, H2BC5, CAMK2N1, KCNJ2, EXPH5, IGFBP6, TBX3, PSG2, TFPI,
RRAD, HSPB3, MAP3K5, GBE1, HOXC6, PSG6, BAMBI, SUGCT, RND3, TRIM16, AHNAK2, RIPOR2, MAFF, PHF11, ASAP1, CCDC92, H2BC12L, KLF4, DYNLT3, FOXL2, CRADD, PALMD, WASL, SSH1, NALF1,
POPDC3, OSBPL3, SLC20A2, PPFIBP1, TRAM2, SCN1A, ZFP36, APPL2, DNAJC6, LOC730101, GRIA3, PSG3, SVIL, MAFB, STC2, LYN, CRYAB, TSPAN5, GLTP, DKK1, GPR176, MYC, IL17RB, CRYBG1, C1orf115,
SFRP4, MYOF, TJP2, NECTIN3, CHST15, PIK3CA, ATP2B4, PAPPA, LTBR, PERP, ARHGAP22, FGF13, ME3, CPNE3, CD9, SYNE3, SPA17, GABBR2, SQOR, METTL8, CPPED1, HMGA2, SMURF2, PSG5, PTPRE,
STC1, RAB3B, EMP1, CYP26B1, SDC3, ZNF395, SRGN, STN1, ABLIM3, SEMA3A, KLF5, TRHDE, ANKRD28, NT5E, PSG7, FZD6, TMEM35A, THBS4, RASSF8, DPYD, PDLIM1, KRTAP1-1, FNDC4, CLEC2B, CAV1,
CDKN1A, ABAT, CRIM1, BCAR3, PDCD4, OPN3, COL13A1, GALNT7, ZFR, STK26, TIMP3, MFHAS1, BTBD3, TCEAL1, TMEM158, GLIPR1, ALDH1A3, LPXN, GPR37, SERPINI1, ZNF23, H2BC21, FDX1, PODXL, SHOX2,
LRP12, HAS2, PNPLA3, F8, DUSP6, LIAS, ZNF226, DENND1A, LEPR, CLEC3B, FJX1, BST2, TMEM47, DAPK1, PLCB4, GALNT6, STEAP3, IGFBP2, COL4A5, DUSP10, HOXA9, CUL4B, KRT19, WNT5B, PKIG,
ATP13A3, ETS2, PTGDS, CHST7, BTG1, TM4SF20, EFNB2, PHACTR2, ASAP2, TANK, VEGFC, TM4SF1, DSG2, LEP, LRRFIP2, KCNK2, SLC7A5, ATG7, STEAP1B, KRT34, SLC16A7, MAP7, OSR2, COMP, H1-2,
ENPP4, FADS3, TM7SF3, HOXA10, CDC42EP3, FCHSD2, ACTC1, SNAP25, SPRY2, H2AC6, SLC22A4, CCL8, BCAP29, FUCA1, MGLL, ANPEP, DNAJB4, ARHGAP29, GCNT1, RIN2, INHBB, AP3M2, TNFRSF11B, NQO1, SERPINB7,
ATF3, JCHAIN, CDO1, PSG1, NBL1, NAP1L2, BHMT2, DYNC1LI1, TTBK2, TNFRSF21, IGFBP4, MMP12, H2BC12, CSF2RB, ITPRID2, CHST2, EHBP1, CITED2, FOXF2, CNIH3, ADIRF, PSG9, CTSC, GADD45A, TRPV2,
ZMAT3, HPS5, IL6ST, RUBCNL, HDAC9, F3, ZIC1, FGF7, NR1D2, RNF44, INPP4B, SELENOP, LRRC2, AMOTL2, LGALS3BP, STARD5, NIPSNAP1, PUDP, PTGS1, EEA1, HSPB7, SERPINE1, MREG, CST6, BMP2,
SLC6A15, RASA2, CPNE1, PLEKHO2, HPCAL1, NIBAN1, MSTN, CDCP1, DUSP4, RAB38, ALDH3A2, DENND1B, PCYOX1, TXNRD1, AK5, EFHD1, MAOA, WASHC4, MMP7, TGFBR3, BEX1, XIST, CDC27, PAMR1, BMP2K,
RGS17, IL13RA2, PSPH, MAP3K7CL, IGF2BP3, ITIH5, TXNIP, UGCG, TOM1L1, GLRB, H2AC18, PLPPR4, EGR1, ACSS3, F10, SERPINB2, TEAD1, IGSF3, SOCS2, NTF3, GSAP, SLC35G2, IL15, BRINP1, CCND1,
ITGA6, TRIB1, SLC16A4, UBL3, RGCC, CERT1, FAIM, NFAT5, SMAGP, KAT2B, CLIP1, SLC7A11, CILK1

Set: adrenoleukodystrophy DOID-10588 human GSE34309 sample 864
Study: GSE34309
